CC-16-ZE49_0.1uM
Homo sapiens, Harmonizome dataset NIBR DRUG-seq U2OS MoA Box Gene Expression Profiles

Dose=0.1uM, Linopirdine, Acetylcholine Release Enhancers targeting KCNQ1 (Novartis, 3932)

Link: https://pubchem.ncbi.nlm.nih.gov/compound/3932
Set type: drug perturbation
Association: gene-drug perturbation associations by differential expression of gene following drug perturbation
Measurement: gene expression by RNA-seq

Increased expression (2):
RPL41 ZMPSTE24

Decreased expression (5):
LRRC37B, EIF2D, FBXO22, RXYLT1, NFKBIA
